# LJP008 HT29 24H-NPK76-II-72-1-3.33

Organism: Homo sapiens
Source: Enrichr library LINCS L1000 Chem Pert
Set type: genes differentially expressed after treatment with a drug or compound
Resource: https://clue.io/

Up-regulated or higher (36):
- ANXA3 (annexin A3)
- CCN1 (cellular communication network factor 1)
- CDC20 (cell division cycle 20)
- CNR1 (cannabinoid receptor 1)
- DLC1 (DLC1 Rho GTPase activating protein)
- EFEMP1 (EGF-like fibulin extracellular matrix protein 1)
- FGFR3 (fibroblast growth factor receptor 3)
- FOSL1 (FOS like 1, AP-1 transcription factor subunit)
- HSPB8 (heat shock protein family B (small) member 8)
- IDE (insulin degrading enzyme)
- IGKV4-1 (immunoglobulin kappa variable 4-1)
- ITGA4 (integrin subunit alpha 4)
- ITGA6 (integrin subunit alpha 6)
- ITM2A (integral membrane protein 2A)
- KIF20A (kinesin family member 20A)
- KLHDC10 (kelch domain containing 10)
- LDLRAP1 (low density lipoprotein receptor adaptor protein 1)
- MFAP3L (microfibril associated protein 3 like)
- MGP (matrix Gla protein)
- NAA15 (N-alpha-acetyltransferase 15, NatA auxiliary subunit)
- NNMT (nicotinamide N-methyltransferase)
- PAWR (pro-apoptotic WT1 regulator)
- PIR (pirin)
- PLAC8 (placenta associated 8)
- PLK1 (polo like kinase 1)
- PODXL (podocalyxin like)
- SDC2 (syndecan 2)
- SELL (selectin L)
- SLC7A11 (solute carrier family 7 member 11)
- SNAPC1 (small nuclear RNA activating complex polypeptide 1)
- SRPX (sushi repeat containing protein X-linked)
- SYNCRIP (synaptotagmin binding cytoplasmic RNA interacting protein)
- TFPI (tissue factor pathway inhibitor)
- TIMP1 (TIMP metallopeptidase inhibitor 1)
- TYRP1 (tyrosinase related protein 1)
- U2AF1 (U2 small nuclear RNA auxiliary factor 1)

Down-regulated or lower (59):
- PLPP3 (phospholipid phosphatase 3)
- FN1 (fibronectin 1)
- TFPI2 (tissue factor pathway inhibitor 2)
- KRT19 (keratin 19)
- AKR1C2 (aldo-keto reductase family 1 member C2)
- ADGRE5 (adhesion G protein-coupled receptor E5)
- MTHFD2 (methylenetetrahydrofolate dehydrogenase (NADP+ dependent) 2, methenyltetrahydrofolate cyclohydrolase)
- CLGN (calmegin)
- SULF1 (sulfatase 1)
- UBE2C (ubiquitin conjugating enzyme E2 C)
- NAT1 (N-acetyltransferase 1)
- CTSK (cathepsin K)
- SOX4 (SRY-box transcription factor 4)
- CD9 (CD9 molecule)
- ATP1B1 (ATPase Na+/K+ transporting subunit beta 1)
- KCNMA1 (potassium calcium-activated channel subfamily M alpha 1)
- TOMM70 (translocase of outer mitochondrial membrane 70)
- HLA-DPA1 (major histocompatibility complex, class II, DP alpha 1)
- HSPA1A (heat shock protein family A (Hsp70) member 1A)
- HPGD (15-hydroxyprostaglandin dehydrogenase)
- PRELP (proline and arginine rich end leucine rich repeat protein)
- EMP1 (epithelial membrane protein 1)
- CXCL5 (C-X-C motif chemokine ligand 5)
- CTBP2 (C-terminal binding protein 2)
- NFKBIA (NFKB inhibitor alpha)
- UCP2 (uncoupling protein 2)
- DPYSL3 (dihydropyrimidinase like 3)
- TOP2A (DNA topoisomerase II alpha)
- JUP (junction plakoglobin)
- DCN (decorin)
- GINS1 (GINS complex subunit 1)
- RYBP (RING1 and YY1 binding protein)
- XIST (X inactive specific transcript)
- CDK1 (cyclin dependent kinase 1)
- MME (membrane metalloendopeptidase)
- CCNE2 (cyclin E2)
- TMED10 (transmembrane p24 trafficking protein 10)
- CAMK2N1 (calcium/calmodulin dependent protein kinase II inhibitor 1)
- DEPP1 (DEPP autophagy regulator 1)
- COBLL1 (cordon-bleu WH2 repeat protein like 1)
- C3 (complement C3)
- GSPT2 (G1 to S phase transition 2)
- UBE2A (ubiquitin conjugating enzyme E2 A)
- NUSAP1 (nucleolar and spindle associated protein 1)
- NREP (neuronal regeneration related protein)
- RIN2 (Ras and Rab interactor 2)
- FHOD3 (formin homology 2 domain containing 3)
- DDC (dopa decarboxylase)
- COL6A2 (collagen type VI alpha 2 chain)
- GLUL (glutamate-ammonia ligase)
- USP22 (ubiquitin specific peptidase 22)
- PLIN2 (perilipin 2)
- SYT1 (synaptotagmin 1)
- PTPRO (protein tyrosine phosphatase receptor type O)
- MDK (midkine)
- SFN (stratifin)
- CTSB (cathepsin B)
- TNS3 (tensin 3)
- SNX7 (sorting nexin 7)
